CPC018 MCF7 24H-doxorubicin-10.0
Homo sapiens, Enrichr library LINCS L1000 Chem Pert

Set type: genes differentially expressed after treatment with a drug or compound
Resource: https://clue.io/

Up-regulated or higher (119):
- NHLRC2 (NHL repeat containing 2)
- RBCK1 (RANBP2-type and C3HC4-type zinc finger containing 1)
- PATJ (PATJ crumbs cell polarity complex component)
- ATP6V0E1 (ATPase H+ transporting V0 subunit e1)
- PTGDR (prostaglandin D2 receptor)
- RTN3 (reticulon 3)
- COPZ1 (coat protein complex I subunit zeta 1)
- ALOX5AP (arachidonate 5-lipoxygenase activating protein)
- CLOCK (clock circadian regulator)
- KNL1 (kinetochore scaffold 1)
- IGFALS (insulin like growth factor binding protein acid labile subunit)
- PTPRC (protein tyrosine phosphatase receptor type C)
- ID3 (inhibitor of DNA binding 3)
- CCL17 (C-C motif chemokine ligand 17)
- ASMTL (acetylserotonin O-methyltransferase like)
- GJD2 (gap junction protein delta 2)
- RADX (RPA1 related single stranded DNA binding protein, X-linked)
- MPP3 (MAGUK p55 scaffold protein 3)
- AASS (aminoadipate-semialdehyde synthase)
- ALG12 (ALG12 alpha-1,6-mannosyltransferase)
- PRDM9 (PR/SET domain 9)
- TBC1D1 (TBC1 domain family member 1)
- ITGA10 (integrin subunit alpha 10)
- NOX1 (NADPH oxidase 1)
- IFNW1 (interferon omega 1)
- OPRPN (opiorphin prepropeptide)
- AGPAT5 (1-acylglycerol-3-phosphate O-acyltransferase 5)
- COMMD8 (COMM domain containing 8)
- ASS1 (argininosuccinate synthase 1)
- ST8SIA3 (ST8 alpha-N-acetyl-neuraminide alpha-2,8-sialyltransferase 3)
- TAF6 (TATA-box binding protein associated factor 6)
- DNAJC6 (DnaJ heat shock protein family (Hsp40) member C6)
- ITCH (itchy E3 ubiquitin protein ligase)
- CISH (cytokine inducible SH2 containing protein)
- TCF12 (transcription factor 12)
- CNPPD1 (cyclin Pas1/PHO80 domain containing 1)
- KLK13 (kallikrein related peptidase 13)
- ANGPT2 (angiopoietin 2)
- LIG3 (DNA ligase 3)
- NAV2 (neuron navigator 2)
- LOC145678
- NOP14-AS1 (NOP14 antisense RNA 1)
- SEC63 (SEC63 protein translocation regulator)
- ID4 (inhibitor of DNA binding 4)
- HAX1 (HCLS1 associated protein X-1)
- TM9SF1 (transmembrane 9 superfamily member 1)
- HBB (hemoglobin subunit beta)
- XK (X-linked Kx blood group antigen, Kell and VPS13A binding protein)
- FOXJ3 (forkhead box J3)
- PRPF18 (pre-mRNA processing factor 18)
- ZKSCAN4 (zinc finger with KRAB and SCAN domains 4)
- PPP2R5D (protein phosphatase 2 regulatory subunit B'delta)
- PIP4K2A (phosphatidylinositol-5-phosphate 4-kinase type 2 alpha)
- RGS9 (regulator of G protein signaling 9)
- TM4SF1 (transmembrane 4 L six family member 1)
- HAB1
- ARHGAP19 (Rho GTPase activating protein 19)
- IER3IP1 (immediate early response 3 interacting protein 1)
- CYP1A2 (cytochrome P450 family 1 subfamily A member 2)
- NPM1 (nucleophosmin 1)
- ULK2 (unc-51 like autophagy activating kinase 2)
- CMC4 (C-X9-C motif containing 4)
- PPFIBP2 (PPFIB scaffold protein 2)
- ZRSR2 (zinc finger CCCH-type, RNA binding motif and serine/arginine rich 2)
- NR2E3 (nuclear receptor subfamily 2 group E member 3)
- EIF5A (eukaryotic translation initiation factor 5A)
- COPE (coat protein complex I subunit epsilon)
- NTRK2 (neurotrophic receptor tyrosine kinase 2)
- NRP1 (neuropilin 1)
- IDH3G (isocitrate dehydrogenase (NAD(+)) 3 non-catalytic subunit gamma)
- MAPRE3 (microtubule associated protein RP/EB family member 3)
- IL22RA1 (interleukin 22 receptor subunit alpha 1)
- ATP5PO (ATP synthase peripheral stalk subunit OSCP)
- ZNF93 (zinc finger protein 93)
- HUNK (hormonally up-regulated Neu-associated kinase)
- IDH3A (isocitrate dehydrogenase (NAD(+)) 3 catalytic subunit alpha)
- IDH3B (isocitrate dehydrogenase (NAD(+)) 3 non-catalytic subunit beta)
- JUN (Jun proto-oncogene, AP-1 transcription factor subunit)
- BBIP1 (BBSome interacting protein 1)
- DTX2 (deltex E3 ubiquitin ligase 2)
- TANC2 (tetratricopeptide repeat, ankyrin repeat and coiled-coil containing 2)
- NUFIP1 (nuclear FMR1 interacting protein 1)
- IGF2R (insulin like growth factor 2 receptor)
- COCH (cochlin)
- CLEC7A (C-type lectin domain containing 7A)
- APOE (apolipoprotein E)
- LDLRAP1 (low density lipoprotein receptor adaptor protein 1)
- NOAZFP (nucleolar atypical zinc finger)
- NEMP1 (nuclear envelope integral membrane protein 1)
- ALDH3A2 (aldehyde dehydrogenase 3 family member A2)
- NEU2 (neuraminidase 2)
- PTMA (prothymosin alpha)
- CTRB2 (chymotrypsinogen B2)
- NPAS2 (neuronal PAS domain protein 2)
- ABCF2 (ATP binding cassette subfamily F member 2)
- MAB21L1 (mab-21 like 1)
- YIPF1 (Yip1 domain family member 1)
- ZNF83 (zinc finger protein 83)
- TP53AIP1 (tumor protein p53 regulated apoptosis inducing protein 1)
- OSBPL2 (oxysterol binding protein like 2)
- HUS1 (HUS1 checkpoint clamp component)
- LOX (lysyl oxidase)
- IL16 (interleukin 16)
- CDC14A (cell division cycle 14A)
- ANK2 (ankyrin 2)
- IQCC (IQ motif containing C)
- MTCL1 (microtubule crosslinking factor 1)
- P2RY2 (purinergic receptor P2Y2)
- MLNR (motilin receptor)
- HTR3A (5-hydroxytryptamine receptor 3A)
- HNRNPA3 (heterogeneous nuclear ribonucleoprotein A3)
- TAPBPL (TAP binding protein like)
- ITGA4 (integrin subunit alpha 4)
- PRDM5 (PR/SET domain 5)
- RAB3GAP1 (RAB3 GTPase activating protein catalytic subunit 1)
- CALY (calcyon neuron specific vesicular protein)
- ITGB4 (integrin subunit beta 4)
- INF2 (inverted formin 2)
- KLHL20 (kelch like family member 20)

Down-regulated or lower (124):
ABCF1, ACAP1, ACTB, ACVR2B, ACVRL1, ADH5, ADRA2C, AGK, ALDOC, AMDHD2, ANXA5, AP1M2, ARHGAP25, ARHGAP44, ARL4D, ASMT, ATG9A, ATP2C1, ATP6V1D, ATXN7L1, BABAM2, BAIAP2, BASP1, BTG3, CACNA2D1,
CACNB1, CALCA, CALM1, CALU, CAMK1G, CAPNS1, CAPRIN1, CARMIL1, CASP10, CASP3, CCHCR1, CCNT2, CD3G, CD4, CD6, CDC42EP2, CDC6, CDH1, CHD3, CHD7, CHI3L1, CKB, COPB2, COPS7A, CREB3L1,
CREBBP, CSH1, CYB5B, CYLD, CYP3A43, DAXX, DDX19A, DMPK, DNAJA3, DSP, EDNRB, EED, EGFR, EID1, ELK4, EML3, ESRRA, FBXO38, FKBP4, FKBP8, GAP43, GAR1, GNPDA1, GOSR1, GPR161,
GPX7, HADHA, HADHB, HAND2, HEBP1, HLF, HLTF, HNRNPH2, HROB, IARS2, ICAM1, ICAM3, IFNA2, IPO13, JMJD6, KAT6A, KIF14, KLHL21, LIPA, MAP2K5, MNAT1, MYL9, NALF2, NNT, NUSAP1,
PHGDH, PLSCR4, PLXNA1, PRCP, RAB3GAP1, RHOV, RPN1, SFN, SGCB, SKIC2, SLC25A14, SLC38A6, SMNDC1, SORBS3, SOX11, SPAG7, STAT5B, SYK, SYPL1, TASOR2, TMEM97, YJU2, ZNF451, ZNF586
